Organism: Homo sapiens
Source: Harmonizome dataset CMAP Signatures of Differentially Expressed Genes for Small Molecules
Set type: small molecule perturbation
Association: gene-small molecule associations by differential expression of gene following small molecule perturbation
Measurement: gene expression by microarray

Increased expression (98):
HS3ST1, NLRP1, EPHA5, EFNB3, KRTAP1-3, TRPM6, SH3BP2, ALPG, PBXIP1, QKI, ING2, SLC12A4, PEX3, HOXB2, PLCD1, IL1R1, C5AR2, NPHP1, AMACR, ADRA1D, LIF, MSTN, CFAP69, UMPS, BTBD8,
IRS2, SPON1, TLE2, SIGLEC6, ITPR1, MECOM, SEMA6B, MBD3, NBL1, FBXO41, RAPGEF2, TSHR, ANP32A-IT1, BDNF, RUNX1, GIMAP6, RAC2, CNOT2, CLTC, AEBP1, TRIM68, PCBP3, ATF7, SSBP1, SLC67A1-AS,
SYNE3, HIVEP3, ACO2, RNF24, MN1, PRTN3, DOP1A, SAFB, GALR3, GFAP, OR2B6, SLC39A9, L3MBTL1, TCEAL2, DUSP21, MPPE1, ZIC3, SKP2, SDHD, PLK3, HFE, CAMSAP1, DDX17, PSG11, SNCA,
SRGAP3, POU1F1, EDA, ZNF407, C3, SLC18A2, CD58, LYVE1, MAOB, LDLR, PCDHB13, DUSP9, SLC23A2, ATP8A2, GSN, JAG1, HPX, RBM12B, RB1, GPR135, ASB4, MTRF1L, NCF2

Decreased expression (100):
ABCC2, ACTL8, ADGRG2, AFAP1, AMDHD2, ARMCX2, B3GNT4, BMP4, BTF3P12, C6orf47, CA11, CCDC121, CDK5RAP2, CEMIP, CGREF1, CHKB, CORT, CRIP1, DGAT1, EDAR, ENTREP1, ERCC6, FRAT1, FSTL3, GALK1,
GASK1B, GDAP1, GLS2, GSTA4, GSTCD, GUCY1B2, HOXA4, INO80D, KIAA0319L, LARP6, LHX1, LIG4, LMNB1, LMO2, LOC100286895, LRFN3, LSM14B, MAP9, MAPK12, MICAL1, MTHFD2L, MUL1, NCS1, NKX3-2, NPFFR1,
NPM3, NUP62CL, OLFML2A, PARP16, PCDHB3, PCOTH, PDLIM2, PEX26, PIGQ, PLEKHB1, PODNL1, POLH, PRODH, PRRG4, R3HCC1L, RECQL4, RFTN1, RIBC2, RNF125, RNF2, RPGRIP1L, RPRM, S100A9, SEMA4A, SIGIRR,
SLC24A3, SLC44A1, SLC8B1, SOX12, SPTLC3, SYNC, TBR1, TMC5, TMPRSS3, TPCN1, TPRA1, TRAIP, TREM1, TRMT2A, TTC33, TUBGCP5, UBXN6, USP20, VEZT, ZNF250, ZNF428, ZNF516, ZNF571, ZNF701, ZNF747

Set: capsaicin-5673
